# CRCGN008_HEPG2_24H:A22

Organism: Homo sapiens
Source: Harmonizome dataset Carcinogenome Chemical Perturbation Carcinogenicity Signatures
Set type: small molecule perturbation
Association: gene-small molecule perturbation associations by differential expression of gene following small molecule perturbation
Measurement: gene expression by L1000 assay

diethyltoluamide 4.95 um perturbation at 24 h in HEPG2 (Carcinogenome)

Increased expression (21):
- BACE2 (beta-secretase 2)
- AMDHD2 (amidohydrolase domain containing 2)
- ADRB2 (adrenoceptor beta 2)
- P4HTM (prolyl 4-hydroxylase, transmembrane)
- ABCC5 (ATP binding cassette subfamily C member 5)
- GRWD1 (glutamate rich WD repeat containing 1)
- SSBP2 (single stranded DNA binding protein 2)
- TIAM1 (TIAM Rac1 associated GEF 1)
- PRKCH (protein kinase C eta)
- CYCS (cytochrome c, somatic)
- CGRRF1 (cell growth regulator with ring finger domain 1)
- CYB561 (cytochrome b561)
- MAP7 (microtubule associated protein 7)
- ADAT1 (adenosine deaminase tRNA specific 1)
- NFATC4 (nuclear factor of activated T cells 4)
- SCRN1 (secernin 1)
- WDTC1 (WD and tetratricopeptide repeats 1)
- SLC46A3 (solute carrier family 46 member 3)
- ADAMTSL4 (ADAMTS like 4)
- HS2ST1 (heparan sulfate 2-O-sulfotransferase 1)
- PPIC (peptidylprolyl isomerase C)

Decreased expression (19):
- ST6GALNAC2 (ST6 N-acetylgalactosaminide alpha-2,6-sialyltransferase 2)
- CD320 (CD320 molecule)
- CDC20 (cell division cycle 20)
- CCNB2 (cyclin B2)
- UGDH (UDP-glucose 6-dehydrogenase)
- ITGAE (integrin subunit alpha E)
- ALDH1A1 (aldehyde dehydrogenase 1 family member A1)
- FABP5 (fatty acid binding protein 5)
- FASTKD5 (FASTK mitochondrial RNA regulator 5)
- CD58 (CD58 molecule)
- IFRD2 (interferon related developmental regulator 2)
- CASP7 (caspase 7)
- SUPV3L1 (Suv3 like RNA helicase)
- AZGP1 (alpha-2-glycoprotein 1, zinc-binding)
- RFC2 (replication factor C subunit 2)
- LSM6 (LSM6 homolog, U6 small nuclear RNA and mRNA degradation associated)
- LSM5 (LSM5 homolog, U6 small nuclear RNA and mRNA degradation associated)
- SLIRP (SRA stem-loop interacting RNA binding protein)
- CDC25B (cell division cycle 25B)
